# OSR1 (DataSet_03_204)

Organism: Homo sapiens
Source: KnockTF
Method: differential expression after knockdown or knockout of a transcription factor or cofactor; direction is not given

Most changed genes, in the source's order (500):
PRRX1, SPARC, CDC20, GNG10, LSM4, CPD, GMDS, SYT11, TOP2A, TXNDC12, CYB5A, PRC1, CEMIP, CNN2, PSMD10, LPP, MFSD1, ZNF252P, STK39, GINS2, TRAM1, CCNB2, COPZ1, NDRG3, PSMD7,
GLO1, UBE2C, KDM5B, MYH10, KIF20A, CPA4, TCTN3, B4GALT5, CEP55, EML4, RCAN2, MPP1, MTFR1L, AURKA, SKP2, PTTG1, HSBP1, TOMM5, NBL1, ARHGEF6, ENTREP3, ADAMTS5, PBK, CNOT6, STMN3,
CDCA5, FAM3C, PTTG3P, KIFC1, ZNF426, CKAP2L, DPY30, GNB5, KCTD9, MTX3, NUSAP1, ZNF25, ISG20L2, HEBP1, PDGFRB, STX2, SNX4, FZD7, PANX2, SPC24, INSIG1, FABP3, DLGAP5, PSG5, ASPM,
AURKB, CDKN3, ICAM3, CAPRIN2, SEMA3B, PEX19, RMDN3, SLC66A3, SACK1D, TMX1, TRIP13, SUMO3, SLC2A3, PAFAH2, CTSO, ANLN, PAPOLA, PHF19, TNFSF4, TPX2, HSPA1A, TBC1D2B, ADPGK, LIMS1, LONRF1,
ADRA1B, TMEM119, SNX6, SMS, PEX11B, MELK, TFDP1, MCM5, USP38, HMGCS1, NCOR2, YAP1, CTPS1, PSMB5, AGA, CCNA2, PTBP2, QSOX2, LANCL1, TCF4, DIXDC1, RABGAP1, ASB1, BIRC5, HSPH1,
DAZAP2, NCAPG, GPAT3, TTK, TUBB2B, GOLPH3L, KRT34, BTBD6, CDC50A, CCDC28B, RHOB, APCDD1, HSPB7, ZNF562, KRTAP2-1, MTMR6, TK1, GLUD1, CKS2, LNPK, UGDH, DCAF6, NQO1, JPT1, OAT,
ZNF621, MAP1B, IDI1, MYO10, XPO4, ZNF544, KIF20B, ZHX3, PSG9, PTK7, KIFAP3, ASF1B, OXSR1, ZNF329, HSPB3, RAD51AP1, JAM3, ERBB2, SEH1L, AMZ2, HJURP, ZNF271P, MAK16, VCL, WEE1,
DPY19L1, ZCCHC24, GLS, MEIS3P1, AP1S1, ASAP1, PRR11, STEAP3, NSF, NR2F6, DNAJC9, TRIB2, DACT3, YWHAQ, P3H2, CTDSP1, WDR54, PSG6, ENTPD6, PTPN13, ARFGAP3, FAM167A, CEP68, CCNF, FOXN2,
LRIG1, LPXN, CTXN1, SHPK, VPS54, LRRC42, DESI2, MYL12A, STAU2, PDHX, DUSP3, POM121C, GMNN, EPB41L5, PLA2G3, TNFRSF21, ACSL3, SH3PXD2A, MTPN, TMEM14A, CDCA8, MME, COMMD10, TMEM120A, DENND2A,
GALNT16, BEND6, DDAH1, CENPT, TCFL5, SLC39A10, ANXA1, CAT, UBE2N, OIP5, PTBP1, UHRF1, TMEM127, NAV2, BUB1, DENND4B, CENPF, UBE2T, CRIP2, YWHAG, VDAC1, IFRD2, PSG3, CDCA3, AVL9,
LSM2, WIPI2, MEX3D, ZNF91, MAP1LC3B, G3BP2, SPDL1, VPS28, DHCR24, TTLL12, NT5C3B, FYTTD1, ENG, VMA22, CYB5B, NCAPD2, HDAC2, RBBP7, MSMO1, KLF2, TMEM135, BFAR, LARGE1, ECHS1, RAB8B,
ITGB5, DPYSL3, NRBP2, IKBKE, RNF112, CCNG2, SCYL2, SET, CIAPIN1, AXIN2, GNPAT, SPA17, FEN1, ZNF264, DCUN1D1, CLDN11, KIT, ZNHIT6, SASH1, ANXA2P1, GCLM, NTN4, HES4, TGFBR3, EIF4G3,
SKA2, ITGA4, EPSTI1, DHCR7, MAMLD1, SIRT1, OPA1, LRRC57, RASA2, SARAF, RAB32, PLPP1, CENPM, ACO1, GNAI3, PSG4, CDC25B, ECH1, HCCS, TNPO1, LYPD6, GPR162, AKR1C3, ZNF700, NADK,
HMGCR, LRRFIP1, ABCC4, SNAPC2, GBP1, GNS, BSCL2, ZNF559, MPHOSPH9, VAT1L, TUBB7P, STIL, LOC644936, CENPA, SENP2, GFM1, HSD3B7, RELL1, YTHDF2, FLNB, DCUN1D3, HLTF, MIR503HG, PPP1CC, KIF2C,
ACTR8, OXTR, ANKS1A, NECTIN3, ITGAV, FTH1, MSX1, GLRB, BMPR2, ZNF22, CAND1, CCDC34, GPER1, FLNC, TTF2, KCTD3, CLNS1A, KPNA2, SNRPA1, ACYP1, SLC39A11, CDKN2D, PNKP, ETF1, NUDT21,
SKP1, COX7B, KIF11, PDLIM7, ECT2, RDH11, RHOU, RNASEH2A, PPP3CC, TMEM138, PTPN12, LOC100134259, FNDC3A, RRAS2, NUCB2, PNMA1, DCTPP1, EBF3, SLC12A2, SMARCA1, FAF2, EGR1, TMEM209, LPIN1, YWHAH,
SPRYD3, CORO1C, SIAH2, NET1, DNAJB6, ARSB, EPB41L3, ALPK2, DDX39A, CLIP1, NUP153, CRBN, PTGIS, RILPL2, NMT2, PRKCA, ACTN4, USP13, CUTA, VGLL3, MCM3, GATAD2B, TIA1, MCM4, NIPA1,
CBR3, INPP4B, WDR82, TUBA1C, SLC25A13, RNGTT, ZNF302, MCM6, CPT1C, CSRNP2, POLE4, NAP1L1, MTHFD2, CSNK1D, UGCG, VAMP3, ZBTB47, MCM7, CDS2, DLD, DICER1, PTPRA, MICB, HSPA5, PDGFRA,
TTLL7, PLPPR4, MICAL2, EIF1B, LPCAT1, LAMTOR2, LSS, HNRNPL, SEMA4F, KCTD12, MLLT6, METTL3, SIK3, SEC24D, RGL2, SULF1, AFAP1, ZNF598, SGIP1, NAV1, MARK3, CHERP, GLIPR1, MAD2L1, ELOVL6,
ELOVL5, E2F7, TACC3, FDX1, NAA80, SFT2D3, SEMA3C, ECI2, STK32B, NUFIP2, IFI44L, BBS2, ANAPC4, CCND3, SMC4, ACAT2, ZNF319, TSLIG3A, TBCB, UST, RNFT1, FAM43A, ACAA2, ENO2, MBNL1
